Organism: Homo sapiens
Source: Enrichr library LINCS L1000 Chem Pert
Set type: genes differentially expressed after treatment with a drug or compound
Resource: https://clue.io/

Up-regulated or higher (36):
- A2M (alpha-2-macroglobulin)
- ABCG1 (ATP binding cassette subfamily G member 1)
- ANPEP (alanyl aminopeptidase, membrane)
- ANXA4 (annexin A4)
- APOC1 (apolipoprotein C1)
- APOE (apolipoprotein E)
- DEPTOR (DEP domain containing MTOR interacting protein)
- DKK3 (dickkopf Wnt signaling pathway inhibitor 3)
- DLK1 (delta like non-canonical Notch ligand 1)
- EEF1A2 (eukaryotic translation elongation factor 1 alpha 2)
- EPS8 (EGFR pathway substrate 8, signaling adaptor)
- FGFR4 (fibroblast growth factor receptor 4)
- FOXO4 (forkhead box O4)
- FXYD2 (FXYD domain containing ion transport regulator 2)
- GAS6 (growth arrest specific 6)
- GLS (glutaminase)
- GPX3 (glutathione peroxidase 3)
- HOXC6 (homeobox C6)
- ITPR3 (inositol 1,4,5-trisphosphate receptor type 3)
- LGALS3 (galectin 3)
- LGR5 (leucine rich repeat containing G protein-coupled receptor 5)
- MAF (MAF bZIP transcription factor)
- MAPK13 (mitogen-activated protein kinase 13)
- MDK (midkine)
- NTS (neurotensin)
- PLD3 (phospholipase D family member 3)
- PLPP3 (phospholipid phosphatase 3)
- PNKP (polynucleotide kinase 3'-phosphatase)
- RNF128 (ring finger protein 128)
- SNAP25 (synaptosome associated protein 25)
- STAR (steroidogenic acute regulatory protein)
- SYT1 (synaptotagmin 1)
- WASHC4 (WASH complex subunit 4)
- WDR45 (WD repeat domain 45)
- WFDC1 (WAP four-disulfide core domain 1)
- YPEL5 (yippee like 5)

Down-regulated or lower (56):
- AQP3 (aquaporin 3 (Gill blood group))
- ATAD2 (ATPase family AAA domain containing 2)
- AURKB (aurora kinase B)
- CA12 (carbonic anhydrase 12)
- CDC42 (cell division cycle 42)
- CDC45 (cell division cycle 45)
- CDC6 (cell division cycle 6)
- COL3A1 (collagen type III alpha 1 chain)
- CREB1 (cAMP responsive element binding protein 1)
- CXCL14 (C-X-C motif chemokine ligand 14)
- CXCL8 (C-X-C motif chemokine ligand 8)
- DHFR (dihydrofolate reductase)
- DNAJC12 (DnaJ heat shock protein family (Hsp40) member C12)
- DNAJC9 (DnaJ heat shock protein family (Hsp40) member C9)
- ECM1 (extracellular matrix protein 1)
- ENO1 (enolase 1)
- FABP7 (fatty acid binding protein 7)
- FEN1 (flap structure-specific endonuclease 1)
- FOXM1 (forkhead box M1)
- GINS1 (GINS complex subunit 1)
- GINS2 (GINS complex subunit 2)
- GPM6B (glycoprotein M6B)
- GTSE1 (G2 and S-phase expressed 1)
- HAT1 (histone acetyltransferase 1)
- HELLS (helicase, lymphoid specific)
- HSPD1 (heat shock protein family D (Hsp60) member 1)
- IL1RN (interleukin 1 receptor antagonist)
- KRT14 (keratin 14)
- KRT4 (keratin 4)
- KRT5 (keratin 5)
- KRT6A (keratin 6A)
- LMNB1 (lamin B1)
- MCM10 (minichromosome maintenance 10 replication initiation factor)
- MCM4 (minichromosome maintenance complex component 4)
- NCAPG2 (non-SMC condensin II complex subunit G2)
- PARP2 (poly(ADP-ribose) polymerase 2)
- PGAM1 (phosphoglycerate mutase 1)
- PGK1 (phosphoglycerate kinase 1)
- PSRC1 (proline and serine rich coiled-coil 1)
- PTGER4 (prostaglandin E receptor 4)
- RAD51AP1 (RAD51 associated protein 1)
- RFC2 (replication factor C subunit 2)
- RRM1 (ribonucleotide reductase catalytic subunit M1)
- RRM2 (ribonucleotide reductase regulatory subunit M2)
- S100A2 (S100 calcium binding protein A2)
- S100A8 (S100 calcium binding protein A8)
- S100A9 (S100 calcium binding protein A9)
- SHCBP1 (SHC binding and spindle associated 1)
- SPC25 (SPC25 component of NDC80 kinetochore complex)
- SPRR1A (small proline rich protein 1A)
- SPRR1B (small proline rich protein 1B)
- SPRR3 (small proline rich protein 3)
- TIMELESS (timeless circadian regulator)
- TK1 (thymidine kinase 1)
- UBE2E3 (ubiquitin conjugating enzyme E2 E3)
- ZWINT (ZW10 interacting kinetochore protein)

Gene set: LJP005 HS578T 24H-GSK-690693-0.12
